CPC006 H1299 6H-niclosamide-10.0
Homo sapiens, Enrichr library LINCS L1000 Chem Pert

Set type: genes differentially expressed after treatment with a drug or compound
Resource: https://clue.io/

Up-regulated or higher (142):
ACAD8, ADH5, ALDH7A1, ALPK3, APOE, ARHGAP33, ARL6IP4, ATP2B1, ATP2C1, BCKDK, BCL10, BTF3P11, BTN3A2, BTN3A3, C5, C6orf15, CA3, CAPG, CARMIL1, CD244, CDH3, CEP72, CHD4, COL1A2, COLQ,
CROCC, CRY2, CTRB2, CXCR4, DSG2, EN1, ENDOU, ENTREP3, EPHA3, ERC2, FGA, FHL1, FOXC2, FOXM1, GRID2, GRIK1, ICOS, IL22RA1, ITGB5, KCNK1, KIF17, KNL1, LAMA2, LOC100499177, MNAT1,
NFIB, NOTCH1, NPEPL1, NQO2, NR3C2, NSUN6, OGT, PCLAF, PLOD2, PLP1, PLSCR2, PLVAP, PLXDC1, PLXNA1, PLXNB1, PODXL, POLR1HASP, POLR2J, POLR3F, POP5, PPP1R14B, PRKX, PRR16, PRX, PSRC1,
PTK2B, PWP1, QKI, RASA1, REEP4, RFPL2, RFX1, RGS5, RIMS2, RNASEH2A, RPA1, RPL18, RPL31, RREB1, SERPINB13, SERPINB3, SIKE1, SLC17A2, SLC22A1, SLC22A5, SLC25A1, SLC27A3, SLC29A1, SLC30A10, SLC35E2A,
SLC38A6, SLC38A7, SLC3A2, SNAPC3, SOD2, SOX11, SPINK2, SPPL2B, SQLE, SRC, SRGN, SRPK3, SSTR3, TBPL1, TFPI, TM4SF1, TMCO1, TMEM132A, TRPM3, UBQLN2, XK, XPNPEP1, ZNF148, ZNF783, ZNF79,
ZNF839, ZNF84, ZNF93, ZNHIT1, ZNHIT2, ZNHIT6, ZNRF4, ZP2, ZPBP, ZRSR2, ZSCAN12, ZSCAN5A, ZSWIM1, ZWINT, ZXDB, ZXDC, ZYX

Down-regulated or lower (61):
- CDK10 (cyclin dependent kinase 10)
- XPO7 (exportin 7)
- H2AC11 (H2A clustered histone 11)
- ARHGAP25 (Rho GTPase activating protein 25)
- VPS51 (VPS51 subunit of GARP complex)
- ZMIZ1 (zinc finger MIZ-type containing 1)
- DLK2 (delta like non-canonical Notch ligand 2)
- CCNC (cyclin C)
- MELK (maternal embryonic leucine zipper kinase)
- IL16 (interleukin 16)
- TSPOAP1 (TSPO associated protein 1)
- ITPR2 (inositol 1,4,5-trisphosphate receptor type 2)
- DAXX (death domain associated protein)
- DFFB (DNA fragmentation factor subunit beta)
- GABPB1 (GA binding protein transcription factor subunit beta 1)
- CHMP3 (charged multivesicular body protein 3)
- BLNK (B cell linker)
- CENPM (centromere protein M)
- TEX41 (testis expressed 41)
- CALM1 (calmodulin 1)
- RSU1 (Ras suppressor protein 1)
- CCHCR1 (coiled-coil alpha-helical rod protein 1)
- AKAP9 (A-kinase anchoring protein 9)
- ECEL1 (endothelin converting enzyme like 1)
- ENPP1 (ectonucleotide pyrophosphatase/phosphodiesterase 1)
- TOR1A (torsin family 1 member A)
- HNRNPH2 (heterogeneous nuclear ribonucleoprotein H2)
- CLCA2 (chloride channel accessory 2)
- FGF2 (fibroblast growth factor 2)
- NPBWR2 (neuropeptides B and W receptor 2)
- EVA1B (eva-1 homolog B)
- CNOT4 (CCR4-NOT transcription complex subunit 4)
- ZSCAN32 (zinc finger and SCAN domain containing 32)
- ADAM20 (ADAM metallopeptidase domain 20)
- IL1A (interleukin 1 alpha)
- CYP4F11 (cytochrome P450 family 4 subfamily F member 11)
- BCLAF1 (BCL2 associated transcription factor 1)
- CILP (cartilage intermediate layer protein)
- CEP170 (centrosomal protein 170)
- ATXN7L1 (ataxin 7 like 1)
- PLA2G15 (phospholipase A2 group XV)
- CEP57 (centrosomal protein 57)
- CANX (calnexin)
- CAB39 (calcium binding protein 39)
- GNPDA1 (glucosamine-6-phosphate deaminase 1)
- CDC14B (cell division cycle 14B)
- CDKN2A (cyclin dependent kinase inhibitor 2A)
- BTD (biotinidase)
- ADGRE5 (adhesion G protein-coupled receptor E5)
- APEH (acylaminoacyl-peptide hydrolase)
- TUBB6 (tubulin beta 6 class V)
- C6orf62 (chromosome 6 open reading frame 62)
- BPIFA1 (BPI fold containing family A member 1)
- FLJ11292
- ATP5MG (ATP synthase membrane subunit g)
- CTNNA1 (catenin alpha 1)
- CYLD (CYLD lysine 63 deubiquitinase)
- CA5BP1 (carbonic anhydrase 5B pseudogene 1)
- FAM182B (family with sequence similarity 182 member B)
- CDSN (corneodesmosin)
- MAP4K4 (mitogen-activated protein kinase kinase kinase kinase 4)
